Gene set: Genes Down-Regulated In Expression In Mesencephalon Of 12 Mon Ataxin-2 KO Spinocerebellar Ataxia 2 Mice GSE55177
Species: Mus musculus
Database: Enrichr library HDSigDB Mouse 2021
Study: GSE55177
Set type: gene signatures collected for Huntington's disease research
Resource: https://www.hdinhd.org/

Genes (329):
Abcb10, Abcd2, Ackr5, Adamts1, Adamts4, Adarb1, Adarb2, Adgra2, Aebp1, Aktip, Aldh1a2, Aldh2, Aldh7a1, Als2, Amacr, Ankdd1b, Anxa3, Apoa2, Apod, Arf5, Arhgap11a, Arhgap29, Arhgap31, Arsk, Art3,
Asgr1, Atp1a2, Atp2c1, Atpsckmt, Atxn2, B3galt1, Bace1, Bach2, Bfsp2, Bmp5, Bmp6, Bmp7, Bpnt1, Btg2, C1galt1, C2, Calhm5, Calr3, Casp12, Cast, Cav2, Cavin1, Ccdc127, Ccdc71l, Ccl28,
Ccn2, Ccn3, Ccng2, Cd164l2, Cdh1, Cdh7, Clec5a, Clmn, Cnn2, Col19a1, Colec12, Coro2b, Cp, Cpq, Cthrc1, Cxcl14, Cyp2s1, Daglb, Dbndd2, Dclre1c, Dctn4, Ddit4l, Ddr2, Deptor, Dgke,
Dhdh, Dmp1, Dnajc3, Dstn, Dusp6, Dynll1, Ebf1, Efemp1, Eif5a2, Emb, Enpp1, Epb41l4b, Ephx1, Eps8l1, Eqtn, Ero1b, Etnppl, Etv5, Extl2, Fam107a, Fam241a, Fastkd3, Fbln1, Fgf11, Fgl2,
Fmn1, Fmod, Fn1, Foxc1, Foxc2, Foxd1, Foxo3, Frzb, Fxyd5, Fzd6, Gabrg3, Galnt12, Galnt9, Gatm, Gbp2b, Gjb2, Gjb6, Gpr22, Grin2a, Gucy1a1, Hecw1, Herc6, Hfe, Homer2, Hpgd,
Hspa1a, Hspa1b, Hspb1, Htatip2, Ibtk, Id2, Ier5, Ifih1, Igfbp2, Igfbp3, Igfbp4, Igfbp6, Il15, Il1rl1, Irag1, Irf3, Islr, Itpkb, Itpripl2, Ivd, Jmjd7, Jph3, Kcna1, Kcng4, Kcnj13,
Kcnj3, Kctd14, Kif5b, Knop1, Krt12, Lima1, Lox, Lpcat2, Lpin1, Lrrc49, Ly86, Lynx1, Map3k7, Mapk4, Mcam, Mcm8, Med29, Medag, Mef2a, Mef2c, Mgp, Mindy2, Mpzl2, Mrc2, Mrpl3,
Msn, Mt3, Mtdh, Mtx3, Myl2, Myo6, Myo7a, Myoc, Myof, Nat8l, Nbl1, Ndufa12, Nhsl1, Norad, Nosip, Npr3, Nrtn, Nudt19, Nup62, Ogn, Olfml2a, Olfml3, P2rx7, Parp3, Pawr,
Pbp2, Pcolce, Pdgfd, Pdia3, Pdzd2, Per1, Perp, Pex19, Pf4, Pgap2, Pgm2l1, Phactr2, Phtf1, Pla2g4b, Plxdc1, Ppip5k1, Ppp5c, Prdx2, Prg4, Prmt3, Prr18, Prxl2c, Ptgds, Pttg1, Pycard,
Rab37, Rab3il1, Rab6a, Rab8a, Ramacl, Ranbp3l, Rapgef4, Rasd2, Rasgrp1, Rassf2, Rbm28, Rbp1, Rbp4, Rcn2, Rcn3, Rgs5, Rpap2, Rpl17, Rsad2, Rspo3, S100a11, Saxo2, Sc5d, Scfd1, Scn4b,
Scn8a, Sdha, Sema3g, Sema7a, Septin3, Serinc3, Serpind1, Serping1, Serpinh1, Sfrp1, Shc3, Shroom3, Slc11a2, Slc13a4, Slc22a15, Slc22a2, Slc22a8, Slc26a7, Slc35a5, Slc47a1, Slc48a1, Slc60a1, Slc6a13, Slc9a2, Slf1,
Slfn5, Smagp, Snrpn, Snurf, Snx5, Sod3, Sowahb, Sox13, Spire1, Spp1, Spring1, Sptlc1, Sptssb, Srd5a3, Stard3nl, Strip2, Sub1, Suclg2, Sugct, Sult2b1, Sv2b, Syt4, Tbc1d4, Tbl1xr1, Tbx15,
Tbx18, Tcim, Tesc, Thbd, Thsd4, Tlcd4, Tm2d2, Tmem126b, Tmem175, Tmem204, Tmem25, Tmem267, Tmem88, Tmod2, Tnnt1, Tpm2, Traf6, Tspan8, Tubb6, Txlnb, Ubc, Usp38, Vegfc, Vstm4, Zbtb18,
Zc3h4, Zcchc3, Zfr, Zyg11b
